# Citalopram (hydrobromide)_SW48

Organism: Homo sapiens
Source: Harmonizome dataset Tahoe Therapeutics Tahoe 100M Perturbation Atlas
Set type: drug perturbation
Association: gene-drug perturbation associations by differential expression of gene following drug perturbation
Measurement: gene expression by RNA-seq

Citalopram (hydrobromide) perturbation in SW48 cell line (Tahoe Therapeutics)

Increased expression (100):
EEF2, ANXA1, RACK1, DSPP, FRAS1, HDAC2, CD55, SERPINB1, LRP8, LAMB3, RPS3, HSP90AB1, HSPA8, IGFBP3, PDLIM5, RPL3, CD9, PABPC1, GPRC5A, EMP1, FERMT1, HPGD, SCD, DOCK5, KLF3,
RAD51B, HNRNPA2B1, PRKDC, LAMA4, PHF14, MPRIP, UBE3C, CUX1, LOC102724023, RCOR1, P4HA1, LMO7, SERINC5, JARID2, SEMA3B, OSBPL10, RPL23, THOC2, DNAJC5, ITGA6, AOPEP, HSD17B12, YBX1, HSPD1, ITPKC,
ANXA2, IMMP2L, PRRC2C, PPP3CA, CTDSPL, EIF4G1, CSNK1A1, VCL, FMNL2, KLC1, SRGAP1, RPS12, BAMBI, BPTF, OXR1, HSPA5, TMSB10, PPFIBP1, TAF15, EHBP1, EPRS1, EZR, SRRM1, PTMA, SET,
NPM1, MYO1B, EEF1A1, CANX, DGLUCY, MTAP, ZBTB7C, RSL1D1, FHIT, ANXA3, SKP1, SF3B1, HNRNPH1, DDIT4, FRMD8, GNPDA1, EEF1G, RAD23B, SCFD1, EPHA2, MYH14, SLC2A1, PARD3, YME1L1, RPS4X

Decreased expression (100):
- GAPDH (glyceraldehyde-3-phosphate dehydrogenase)
- IER3 (immediate early response 3)
- PDE4B (phosphodiesterase 4B)
- ATXN1 (ataxin 1)
- RNF43 (ring finger protein 43)
- TPT1 (tumor protein, translationally-controlled 1)
- RPS24 (ribosomal protein S24)
- PHLDA1 (pleckstrin homology like domain family A member 1)
- HSP90AA1 (heat shock protein 90 alpha family class A member 1)
- BIRC3 (baculoviral IAP repeat containing 3)
- KITLG (KIT ligand)
- GBE1 (1,4-alpha-glucan branching enzyme 1)
- NT5DC3 (5'-nucleotidase domain containing 3)
- SIPA1L1 (signal induced proliferation associated 1 like 1)
- TOP1 (DNA topoisomerase I)
- NAMPT (nicotinamide phosphoribosyltransferase)
- KDM3A (lysine demethylase 3A)
- POLR2A (RNA polymerase II subunit A)
- FHL2 (four and a half LIM domains 2)
- CD44 (CD44 molecule (IN blood group))
- SDC4 (syndecan 4)
- YAP1 (Yes1 associated transcriptional regulator)
- ITGB1 (integrin subunit beta 1)
- MPP2 (MAGUK p55 scaffold protein 2)
- KLF6 (KLF transcription factor 6)
- PKM (pyruvate kinase M1/2)
- BRAF (B-Raf proto-oncogene, serine/threonine kinase)
- RPS21 (ribosomal protein S21)
- ITGA2 (integrin subunit alpha 2)
- TXNRD1 (thioredoxin reductase 1)
- MDM2 (MDM2 proto-oncogene)
- SGPP2 (sphingosine-1-phosphate phosphatase 2)
- ARL6IP1 (ARL6 interacting reticulophagy regulator 1)
- MSI2 (musashi RNA binding protein 2)
- RPL9 (ribosomal protein L9)
- AHNAK (AHNAK nucleoprotein)
- RABGEF1 (RAB guanine nucleotide exchange factor 1)
- NAV2 (neuron navigator 2)
- DSCAM (DS cell adhesion molecule)
- MIS18BP1 (MIS18 binding protein 1)
- TNFRSF10B (TNF receptor superfamily member 10b)
- PFKP (phosphofructokinase, platelet)
- ZNF292 (zinc finger protein 292)
- CCSER1 (coiled-coil serine rich protein 1)
- HIVEP2 (HIVEP zinc finger 2)
- RAD21 (RAD21 cohesin complex component)
- SBF2 (SET binding factor 2)
- SMC4 (structural maintenance of chromosomes 4)
- NAP1L1 (nucleosome assembly protein 1 like 1)
- TES (testin LIM domain protein)
- RPS6 (ribosomal protein S6)
- DIAPH3 (diaphanous related formin 3)
- SEPTIN7 (septin 7)
- SEC24D (SEC24 homolog D, COPII component)
- ARHGAP5 (Rho GTPase activating protein 5)
- RPS28 (ribosomal protein S28)
- AREG (amphiregulin)
- LGALS8 (galectin 8)
- ARL5B (ARF like GTPase 5B)
- BBX (BBX high mobility group box domain containing)
- RTN4 (reticulon 4)
- KIAA0040 (KIAA0040)
- RPS6KA3 (ribosomal protein S6 kinase A3)
- GPAT3 (glycerol-3-phosphate acyltransferase 3)
- GNAT3 (G protein subunit alpha transducin 3)
- CDCP1 (CUB domain containing protein 1)
- EREG (epiregulin)
- TEC (tec protein tyrosine kinase)
- RPL28 (ribosomal protein L28)
- ECT2 (epithelial cell transforming 2)
- NR4A2 (nuclear receptor subfamily 4 group A member 2)
- ARL15 (ARF like GTPase 15)
- ANKRD10 (ankyrin repeat domain 10)
- CXADR (CXADR cell adhesion molecule)
- SPAG9 (sperm associated antigen 9)
- ARID2 (AT-rich interaction domain 2)
- RPS29 (ribosomal protein S29)
- AP2B1 (adaptor related protein complex 2 subunit beta 1)
- GPHN (gephyrin)
- ALCAM (activated leukocyte cell adhesion molecule)
- SLC12A2 (solute carrier family 12 member 2)
- TNPO3 (transportin 3)
- RPL38 (ribosomal protein L38)
- USP6NL (USP6 N-terminal like)
- MAP3K20 (mitogen-activated protein kinase kinase kinase 20)
- KNL1 (kinetochore scaffold 1)
- PRELID2 (PRELI domain containing 2)
- ATP11B (ATPase phospholipid transporting 11B (putative))
- BRWD3 (bromodomain and WD repeat domain containing 3)
- ARRDC3 (arrestin domain containing 3)
- UBE2D2 (ubiquitin conjugating enzyme E2 D2)
- SVIL (supervillin)
- RAB10 (RAB10, member RAS oncogene family)
- SGO2 (shugoshin 2)
- NAALADL2 (N-acetylated alpha-linked acidic dipeptidase like 2)
- SF1 (splicing factor 1)
- TMTC2 (transmembrane O-mannosyltransferase targeting cadherins 2)
- TGFBR2 (transforming growth factor beta receptor 2)
- RSRC1 (arginine and serine rich coiled-coil 1)
- VEZT (vezatin, adherens junctions transmembrane protein)
